Silenced gene: UBXN2B
Species: Homo sapiens
Database: CM4AI KOLF21J CRISPRi Gene Perturbation Atlas, Harmonizome

Up-regulated genes (307):
NNMT, TGM6, TPH1, B9D2, SLA, DNAH10, PGR, PRDM12, HCLS1, HBA2, NR5A1, OSBPL7, RHCE, NHLRC1, LRRC38, CYP4Z1, STARD5, GREM1, CFB, CYP4F12, SLC2A7, ABHD15, TAS2R31, ALG8, GOLGA6L4,
GLYCTK, TTR, MMP21, LGSN, DCAKD, APOB, GLB1L, PYDC1, CXCL17, GOT1, CEP104, ZNF575, POU2AF1, BCL3, PLK3, TFAP2E, CPLANE2, PTCD2, LOC124903372, SPDYE10, HLA-DPA1, HLA-G, G6PD, PPP1R3D, ADGRG3,
NPY5R, XIRP2, SLC38A7, GLT6D1, CTRC, GPR78, NUTM1, FBXO47, LMO2, C3orf85, ATP1A4, TAOK2, RPA4, MATCAP2, TSNAXIP1, MYL11, CXCR2, SLC22A14, DPPA3, BMP8A, BGLAP, ZNF835, KCNJ6, CRYGN, CAPN9,
LTBP2, CEP128, ITPK1, BRINP2, USP33, SV2B, TMEM233, PDE1B, MRPL22, ABHD1, HTR1B, SIX2, ZNF786, NACA2, KCNK13, XCL1, ANKRD37, VSIG10L2, CBX4, OR4D9, SUV39H1, RAMP1, TEX46, CLSTN2, MEF2B,
DHDH, SLC1A4, PDCL2, RASSF10, MYOCOS, FBLN1, MOB3C, INKA1, PYGM, ZFYVE21, ADAM29, LEKR1, PHACTR3, PCBP3, STX8, GAREM1, ETV3L, HPRT1, TTC34, MGAT4B, ZBTB46, DPP8, FNDC1, DUSP1, XYLB,
ACTL8, FSCN3, UQCRFS1, MUC20, BCHE, CFAP70, HHIPL1, TMC2, OR8D4, NAT9, PRR20G, WDR64, HYAL1, OR2L2, PIGO, ZNF624, SLC37A4, ECE2, AGAP5, UBA2, PIK3R6, SLC44A4, CCDC14, NPNT, FAM86B1,
RGS22, NUDC, ALLC, OPLAH, CALHM5, STAR, BAIAP3, OMG, NME7, ZAR1, APBB1IP, SPON2, NPIPA2, KIF4B, CXCL14, STEEP1, PKD1L2, SLC4A4, MYO1A, CELA3B, ALDH8A1, QTMAN, LIX1, LOXL4, ZNF816,
IQCC, HAPLN2, RDH14, CHCHD5, CTXN2, ALB, PLD1, FAM151A, IL1R1, ZNF454, SRGN, TMC8, MATR3, PGLS, SLC2A4, SELENBP1, FNDC11, CYP26A1, PCDHA9, VXN, MYCT1, CFAP119, KCNA6, DUSP13B, PRCD,
KCNC2, S100P, SP6, PHETA1, CSRP1, DRD2, MAP3K7CL, HSD17B8, ASMTL, SLC13A5, FAM229A, LY6G6C, IGSF22, KCNJ10, TM4SF20, RGPD5, FAM153A, TDRP, MPHOSPH9, REP15, ACP7, THAP7, TEX101, TMT1B, RCSD1,
SEMG1, PRSS51, CFAP141, SPATA31H1, TNFAIP6, HLA-F, PDE6C, CROCC2, POU5F2, GPNMB, SELPLG, CRYBA4, OCA2, HYPK, SCG3, PSMB6, ADGRA1, NCBP2, DENND1C, BMP5, CADPS, PAGR1, AZIN2, HSD11B1, TUBB8,
TLR3, UNC13C, SPMIP1, GOLGA6A, MMRN2, CFAP53, CD52, MEIOSIN, PRUNE1, HOXD10, PITPNA, PAGE4, GTF2A1L, MR1, CD79A, BGN, GNG8, TAPBPL, DIABLO, CCNP, WFDC5, PROKR2, RAB9B, CAV3, ELK1,
HEATR5B, CD19, PCDHB11, ACY3, PPP2R1B, PADI2, CYP2C8, OTOGL, ZNF497, CLEC20A, GOLGA6C, SV2C, NKX3-1, SERTM2, PNCK, PCDHB14, CCDC196, CAT, PRDM7, ZCCHC18, IRX3, SLC22A16, TP53INP2, HTR3C, DNAJA4,
TTC6, PKHD1, PLA2G15, PLXNA2, PRAP1, SERPINA10, RIBC1
